Set: Genes Down-Regulated In Expression In Cortex Of 5 Mon R6/2 HD Mice GSE26317
Species: Mus musculus
Database: Enrichr library HDSigDB Mouse 2021
Study: GSE26317
Set type: gene signatures collected for Huntington's disease research
Resource: https://www.hdinhd.org/

Genes (399):
Abcb9, Abhd3, Acaa2, Acat2, Acot11, Acsf2, Acss1, Acta1, Adam23, Adcy9, Adgrb1, Adora1, Agmat, Ak8, Akt2, Aldh1l1, Aldh6a1, Aldoc, Alox12b, Amhr2, Apoe, Arap2, Arc, Arhgef19, Armc9,
Arpp21, Arx, Asrgl1, Atp12a, Atp13a4, Atp1a2, Atp1b2, Atp2a1, Atp2a2, Avpi1, Axl, Baalc, Bace2, Bcan, Bhlhe40, Bmp1, Bmpr1b, Cables1, Cabp1, Cacna1h, Cacna2d3, Camk2a, Camkk2, Cap1, Cartpt,
Catsperz, Cbr3, Cbs, Ccdc3, Cd6, Cdc42ep4, Cdk16, Cdk5, Cdyl, Celsr2, Chrd, Chrm3, Chrna5, Clcn2, Cldn10, Clec11a, Clmn, Cmtm5, Copg1, Cox6a2, Cplx2, Cpne5, Crhbp, Crip2, Cryba2,
Ctdsp1, Ctxn1, Cux1, Cwh43, Cxcl14, Cyp11a1, Dab1, Dazap2, Dbp, Dcxr, Ddah1, Ddit4l, Dgkz, Dhcr7, Dio2, Dio3, Dkkl1, Dlgap2, Dmkn, Dnah1, Dnai1, Drc3, Drd4, Ebna1bp2, Eci1,
Eepd1, Efcab6, Efhd1, Elfn1, Entpd2, Ephx2, Epor, Erf, Erfe, Esrrb, Etnppl, Etv1, Eva1a, Ext1, F3, Fads1, Fads2, Fam107a, Fam181b, Fam184b, Fam20a, Fam53b, Fam78a, Fancd2, Farp1,
Fbxw7, Fermt2, Fgf9, Fgfr3, Fgfrl1, Fhl2, Fjx1, Fshr, Fst, Fxyd5, Fyn, Gabrd, Gad1, Gdpd5, Gfpt2, Ggt1, Gja1, Gldc, Glul, Gp1bb, Gpr153, Gpr37l1, Gpr83, Gpt, Grik5,
Grin1, Grin2c, Gstm2, Gucy1a1, Hes5, Hey1, Hhatl, Hjv, Hrh3, Hs3st3a1, Hsd11b1, Ift27, Igfbp4, Il18, Il33, Inf2, Ing2, Inppl1, Itpka, Itprid1, Jdp2, Jph4, Jsrp1, Kash5, Kcnab3,
Kcnc1, Kcnh3, Kcnip2, Kcnj16, Kcnk13, Kcnk3, Kcnk4, Kcnn1, Kctd1, Kiss1, Klhl40, Krtap1-4, Lemd1, Lfng, Lgi4, Lin7b, Lingo1, Lix1, Lpcat4, Lrig1, Lrp4, Lsp1, Luzp2, Lynx1, Lypd6,
Lyzl4, Lzts3, Man1c1, Mapk12, Mapk4, Mas1, Me3, Mei1, Metrn, Mfge8, Mgll, Mid1ip1, Mlst8, Mmd2, Mmel1, Mmp17, Mslnl, Mt3, Mtf1, Mthfd1l, Mtss2, Mvd, Mxra7, Myh2, Myh3,
Myl4, Myo1b, N4bp3, Nat8f6, Nat8l, Ndp, Necab3, Neu2, Nim1k, Nkain4, Nlk, Nln, Npy, Nr1d1, Nrarp, Nrgn, Nrn1, Nrn1l, Nsdhl, Ntsr2, Nupr1, Obscn, Otof, Otop2, P3h3,
Pacsin3, Paqr7, Pbx1, Pbx2, Pcsk2, Pcsk6, Pcsk9, Pde7b, Pdgfb, Pdlim1, Pdyn, Per1, Pgam2, Phkg1, Phyhip, Pla2g7, Plcd1, Plekha2, Plekho2, Plk5, Plpp3, Plxdc1, Ppp1r1b, Ppp1r3c, Prdx6,
Prickle3, Prkcb, Prmt8, Prss22, Prss23, Prss3l, Psd2, Pvalb, Pygb, Pygm, Ramp1, Rasl10a, Rassf2, Reep6, Retsat, Rgcc, Rgs11, Rgs16, Rhpn1, Rnf144a, Rpe, Rph3a, Rpl3l, Rtn4r, Ryr1,
Scara3, Scrt1, Scube1, Sec14l1, Sec14l2, Selenbp1, Sema4a, Septin3, Sfrp1, Sftpc, Shisa4, Slc16a6, Slc17a7, Slc1a2, Slc1a3, Slc23a3, Slc24a4, Slc27a1, Slc38a3, Slc39a10, Slc4a4, Slc5a3, Slc6a11, Slc7a10, Slc7a4,
Slc9a9, Slco1c1, Smpdl3a, Smpdl3b, Snai3, Snorc, Socs3, Sox21, Spag5, Ssbp3, Sst, St3gal4, Stac2, Stard4, Stard8, Stk17b, Stk32c, Susd2, Swap70, Swt1, Syne4, Syt12, Sytl1, Tacc1, Tafa1,
Tbc1d8, Tesc, Them6, Thrsp, Timp4, Tlcd1, Tlcd4, Tlnrd1, Tmc7, Tmco6, Tmem132d, Tmem176b, Tmem229a, Tmem47, Tmem91, Tmem97, Tnfaip8, Tnfrsf25, Tnfsf13, Tnnc1, Tnnt1, Tpbg, Tpcn1, Tril, Trpm2,
Tsacc, Tspan11, Tspan17, Tst, Ttc9b, Ttyh1, Tuba8, Tubb2b, Tufm, Tyro3, Ucp3, Usp2, Vamp1, Vstm2a, Wfdc3, Wfs1, Wnt7b, Wnt8a, Yjefn3, Zbtb7c, Zfyve21, Zhx2, Zmynd8, Zzz3
